Organism: Rattus norvegicus
Source: Enrichr library TG GATES 2020
Set type: genes differentially expressed in rat or human cells and tissues after a compound
Resource: https://toxico.nibiohn.go.jp/english/

Genes (33):
- Rcan1 (regulator of calcineurin 1)
- Dab1 (DAB adaptor protein 1)
- Tmem252 (transmembrane protein 252)
- Aspa (aspartoacylase)
- Crem (cAMP responsive element modulator)
- Hamp (hepcidin antimicrobial peptide)
- Rbm39 (RNA binding motif protein 39)
- Sdc1 (syndecan 1)
- Nectin2 (nectin cell adhesion molecule 2)
- Aldh1a1 (aldehyde dehydrogenase 1 family, member A1)
- Il15 (interleukin 15)
- Ccnb1 (cyclin B1)
- LOC100912602
- Hmmr (hyaluronan-mediated motility receptor)
- Serpina7 (serpin family A member 7)
- Pak1ip1 (PAK1 interacting protein 1)
- Ccna2 (cyclin A2)
- LOC102549203 (uncharacterized LOC102549203)
- Nfat5 (nuclear factor of activated T-cells 5)
- Serpina12 (serpin family A member 12)
- Alcam (activated leukocyte cell adhesion molecule)
- Csrp2 (cysteine and glycine-rich protein 2)
- Slc25a45 (solute carrier family 25, member 45)
- Ephx2 (epoxide hydrolase 2)
- Nfil3 (nuclear factor, interleukin 3 regulated)
- Rhbdf1 (rhomboid 5 homolog 1)
- Sv2b (synaptic vesicle glycoprotein 2b)
- Gck (glucokinase)
- LOC501038
- Nop58 (NOP58 ribonucleoprotein)
- Ect2 (epithelial cell transforming 2)
- Xbp1 (X-box binding protein 1)
- Alox15 (arachidonate 15-lipoxygenase)

Gene set: 3hr tetracycline
